PEG10
Homo sapiens, Harmonizome dataset CM4AI KOLF21J CRISPRi Gene Perturbation Atlas

paternally expressed 10. This is a paternally expressed imprinted gene that is thought to have been derived from the Ty3/Gypsy family of retrotransposons. It contains two overlapping open reading frames, RF1 and RF2, and expresses two proteins: a shorter, gag-like protein (with a CCHC-type zinc finger domain) from RF1; and a longer, gag/pol-like fusion protein (with an additional aspartic protease motif) from RF1/RF2 by -1 translational frameshifting (-1 FS). While -1 FS has been observed in RNA viruses and transposons in both prokaryotes and eukaryotes, this gene represents the first example of -1 FS in a eukaryotic cellular gene. This gene is highly conserved across mammalian species and retains the heptanucleotide (GGGAAAC) and pseudoknot elements required for -1 FS. It is expressed in adult and embryonic tissues (most notably in placenta) and reported to have a role in cell proliferation, differentiation and apoptosis. Overexpression of this gene has been associated with several malignancies, such as hepatocellular carcinoma and B-cell lymphocytic leukemia. Knockout mice lacking this gene showed early embryonic lethality with placental defects, indicating the importance of this gene in embryonic development. Additional isoforms resulting from alternatively spliced transcript variants, and use of upstream non-AUG (CUG) start codon have been reported for this gene. [provided by RefSeq, Oct 2014] (NCBI Entrez Gene Database, 23089)

Set type: gene perturbation
Association: gene-gene perturbation associations by differential expression of gene A following perturbation of gene B
Measurement: gene expression by RNA-seq

Increased expression (202):
SCGN, SPATA31H1, PEAR1, OTOS, FRMPD2, PCDHGB1, ZBED6, AANAT, PCDHGA2, PRSS21, RAB40A, GLIPR1L2, TIMD4, DLK2, LAMP3, NME8, IGIP, CHRFAM7A, LGI1, OR11A1, DNAI7, TMEM200C, CYP26C1, SERPINA11, OR52H1,
SLCO1B3, RNF17, ZNF98, ABCC9, MAP3K7CL, MS4A4E, MYBPHL, NAPSA, SLC6A2, PKP1, BSND, OR10A2, FFAR4, SLC30A4, GRIA2, MFAP4, CA8, ANKRD34A, CXCL3, ADAMTSL2, SIRPB2, TOMM20L, OR52A5, NEK10, CX3CL1,
AKR1C2, MUC6, UGT1A8, OR1A1, NDST3, SLC35G6, C1orf141, STRIT1, SMIM41, H2BC1, SELP, DEFB108B, YIPF7, LTB4R2, EVPLL, VN1R1, HTRA4, GASK1B, CSTPP1, ADAMTSL4-AS2, SYT15B, CIMAP1D, EZHIP, CFAP107, DNAAF6,
GARIN6, DEFB131B, RTL5, FRG2C, PAPOLB, SLC9A3, APOBEC1, MYH13, TLR6, PLPP4, GOLGA6L4, C3orf80, ZNF436, LIPJ, KLRF1, CLDN22, SRPK3, ZNF441, OR52E5, SPATA22, ABCA8, C4orf50, GPR84, ARHGAP15, MS4A13,
RS1, SLC36A3, IL17REL, TMEM132E, EDN3, CSTA, HCRT, CXCR6, QNG1, DGCR6, PRF1, APOF, SLITRK6, AZIN2, CD177, KIF4B, ARR3, SPAG11B, TTBK2, CABP5, LCN1, RNASE10, PSG8, CAPSL, KCNA7,
GAS2L2, MGA, EVI2A, NR1D1, CFI, UBXN10, CA5A, FAM177B, EEA1, CPA3, IRGM, DNTT, KCNV1, TPPP2, GPR62, CHRM1, RGPD4, BANF2, LKAAEAR1, SLC10A5, ITIH2, TPPP, SHISA7, GYS2, TMC3,
PF4V1, AVP, ACOT12, IL2RA, MISP, C1GALT1C1L, DLL4, KCNE2, OR10G3, LRRC38, ITPKA, LYZL4, TRPM6, GPBAR1, ZNF534, MMP3, GPR176, RPS6KA3, PRPF3, NBPF8, NRIP1, GLMN, TMEM182, ANP32B, DDA1,
RWDD3, GALR1, LOC124902436, PRUNE2, SIK1, CDCA7, ZSCAN5A, RAE1, TMEM44, SEC14L2, MAPT, CAPNS1, CDH2, ANGEL2, ZBTB6, ZNF202, HNRNPK, CCDC122, NAPA, VCAN, GTF2H3, CDKN1A, DHRS1, KANK1, ANP32E,
NTMT2, GRIK4

Decreased expression (107):
PEG10, PRKG2, SPMIP5, SPIRE2, TMEM132A, FOXP2, FDXACB1, RAB30, PDCD2, COG6, STKLD1, GHR, ALDH9A1, PLCB4, LRRC66, C19orf53, BBOF1, RPL39, PCSK1, CHP1, CYTIP, AKT1, TNFRSF13C, IFFO2, CDH12,
MESP1, WASF3, RPS20, TDRD7, ZFAND3, FIS1, RTEL1, UNC13C, NOXA1, GADL1, CCDC92, IZUMO4, SLC46A3, PDE7B, CD164L2, BMP8B, POSTN, CA7, CRYGA, CFAP53, ARHGEF25, SERPIND1, TMEM139, ARHGDIB, ANKS4B,
AMH, GPR68, ADGRD1, IDI2, MOG, CNR2, FBP2, MYOCOS, ZNF471, NR4A2, SLC25A41, PCDHGA12, DLK1, CCDC42, DNAH8, NKPD1, SLC22A1, CASC3, CMKLR1, CPLANE2, RAB5A, ISCA2, PACRG, RPL28, NME3,
TIGD6, ABI3BP, PFDN4, FOXL2, MFNG, TMEM14B, ACTR2, CCDC175, BATF3, RPS11, WDR88, RGN, ANKLE2, CORO2A, ACBD4, ZNF76, RPL37, RSPO4, MYO10, KDM4B, ERN2, LOC107985101, RBP5, EEF1B2, RPGR,
ZNF284, SLC4A10, CTRL, LIPT2-AS1, ENKUR, FAM89A, PUM2
